Organism: Homo sapiens
Source: BioGRID ORCS
Library: Human Improved Genome-wide Knockout CRISPR Library (CRISPRn, knockout, Cas9)
Format: Pool, positive selection
Genes scored: 18007
Analysis: MaGeCK
Hit criterion: Score.2 (p-Value) < 0.05
Study: Nechiporuk T (2019), PMID 31048320

Hits (916):
TP53, BAX, COA6, TOP3A, LIPA, LRRIQ1, EPN1, GTF2E2, FAU, MAD2L2, CCL18, ARHGEF35, SLC25A13, BET1, AIP, C4A, BECN1, RBM12B, MORC1, ZNF804A, TFDP1, KLHL17, STK38L, NUP210, SCN7A,
TMEM14A, KRTAP9-1, ZNF286A, MIDN, PLCH2, GFPT1, BCL2L11, PGM5, TSPAN4, CKLF-CMTM1, POU2AF2, PCMT1, SIDT2, KBTBD7, MATN1, PTPN2, PXDC1, ATP6V1E2, SSX5, FAM162A, CCNE1, H3C4, SLC15A2, LYZ, DNM2,
ZNF229, CHAF1A, SYT9, GATM, PTPN22, PTPRK, CYB5R5, FETUB, C7orf33, STEEP1, SFTPA2, TRMT112, GDF7, MYO1A, CACNA1C, TTC19, HMOX2, TNFRSF18, CHKB, SLC25A6, GUK1, GDF11, ETV7, PGD, MIA3,
TMEM258, ANGPTL2, RNF149, GYG1, SLC5A9, ZNF18, ZNF808, PHLDB1, BMP10, TDP1, ADSL, ALDOA, FOXE3, ZSCAN2, GCNT4, IFI44L, KLC2, SREBF2, ZNF219, IQCF5, PKDREJ, DIS3L, PDCD5, CCDC6, RETN,
ZNF831, YDJC, GAS2L1, NAA38, MYH4, MTERF3, IST1, PSD4, KDM8, MYH9, AEBP1, CLASRP, NEK4, KAT7, ZNF652, RSPO2, LSM10, ADAM32, ZNF571, STING1, CCDC54, MCU, GTF2H1, C10orf67, SLC7A3,
VPREB1, UTRN, TADA2B, GNGT2, RUVBL1, GPR68, PDCD10, ADGRE2, CFAP184, PHF5A, PEBP1, IL18R1, TMEM92, GOLT1A, FNDC4, ETV5, PPM1N, RADIL, PRMT7, PPP4R3A, FAM193A, DNER, RPIA, CCL7, C1QTNF4,
NHERF1, BCOR, KRT14, NMNAT1, MRPS30, RIT1, HLA-C, ANKRD33, SPOCD1, SASS6, MAB21L3, SCN2A, RNF152, RPS23, TTC23L, CPAMD8, ITM2C, PTTG1IP, GJB6, CPS1, MRAP, PTPN11, SFTPC, CALHM4, RAG1,
TM7SF3, NEGR1, RRP7A, VIP, ASB17, PABPC1L, COL2A1, UBAP1, ATXN7L3, TRABD, MAVS, TAPBP, IRF2BP2, UCHL1, SEPSECS, SIL1, PLD6, GARRE1, PSG6, BTN3A3, MRAP2, SLX4IP, FYN, NCALD, OTUB1,
CFB, ARMH3, KCNJ12, SORT1, ARB2A, UBN2, DDX43, CCT4, ZNF596, CYP2D6, FCMR, JADE3, ZFYVE21, NOS1AP, COL1A1, FBXW9, ZNF800, CCNJL, LOX, CHRM1, NDUFAF8, RPP40, ATOH8, PER1, C1orf146,
ZNF467, OSBPL2, LTB4R2, BCL2L12, GNPTG, GSTP1, GPRC5A, ARPP19, SRP54, GGH, SKAP2, TRAK2, ABHD3, GJD4, SLC67A2, EIF2S3, SLC44A4, OVOL2, ZYX, TGFBR3L, TMPRSS9, ETFBKMT, PRB1, ATP6AP1, PRSS35,
PARVB, ASCL3, LIN54, ZNF579, EPHA4, HORMAD2, PDIA2, RCC1L, RPL19, DNLZ, FADD, DCST2, PAFAH1B1, URGCP-MRPS24, KLHL34, MAST3, CHRM3, FGF7, MAZ, MARK2, SEC11A, ZNF8, HERC6, ATG4A, NEUROG2,
LINC02901, ACSM2B, DHX57, PCM1, DCBLD1, PNPLA2, NLRP9, PCIF1, RBFOX1, THOP1, PCNX3, DYNC2H1, EEF1AKMT3, SLC10A5, C11orf87, PNKP, ASB15, XPO5, ACSBG2, DEFB103A, VWDE, EEA1, GPD1, TLCD3B, NSA2,
DMXL1, ASB6, PRPH, CLEC2D, KLK14, CRB2, HARS2, PGPEP1L, CD8A, ZBED10P, TNFRSF10B, STAT5B, FAM229B, MYH7B, MYRIP, GMCL1, NUP188, GPBAR1, CHTF8, EPHA7, HNRNPM, LINC02914, KDM5A, NTRK3, KRTAP19-8,
TMEM158, KHK, ZNF414, TRIM28, BPNT1, PTPRT, EEIG2, POLR3K, ANAPC4, ARL8A, PDP1, PFKL, TSSK2, TRADD, AXIN2, FOLR1, B3GALT4, CCND3, PPP1R13L, PRKG1, UQCC4, NOP58, TRIM72, ACCSL, WNT8B,
BICRAL, TIMP1, LINC02907, HMGA1, COX20, LHCGR, WDR7, SLC7A6OS, ARL13B, CLCN1, NDUFV2, SLC22A8, RIPOR3, GIPR, FADS2, IFT74, PKN2, HARS1, TMEM94, THOC6, BBC3, KRT79, HYPK, CDC42SE2, STAC3,
SMARCA2, ZNF282, SEMA4A, BUD13, UQCRH, ZNF792, ZDHHC18, PGS1, GPR15LG, TSHR, DUSP26, SLC52A2, SOD2, PCDHB1, B3GNT8, HCRT, OAZ1, NRSN2, GLI1, STARD4, PCDH17, GNB3, RBM34, CAPN2, SPIN3,
CCDC28A, DEFB125, C10orf53, CAVIN4, DDAH1, ANO1, GSTM2, ITPK1, C19orf18, VGLL1, MTHFR, RPUSD3, CDHR3, NTN1, MRPL15, NDUFA9, USP13, FGF20, RSU1, SBNO2, PCDHGA3, ATP5MC2, NUDT21, SSMEM1, SCML4,
KRTAP27-1, CYC1, FDXACB1, OLR1, TPD52L1, CINP, ZNF581, CCNP, SEC63, KLHL27, ZNF704, MARCKS, BSPRY, KASH5, BMX, UTP20, USP36, PMVK, ZNF493, ASTN1, ATP5F1D, LIMS1, EVPL, APC2, SNIP1,
PRAMEF12, VTN, SEZ6L, CRYGC, ANKK1, OSCAR, EVX2, DMTF1, ZSCAN18, TMEM278, TRIM17, XAGE5, ESM1, LAMA5, FAM177B, SCT, ZNF341, MRPL45, C6orf15, KIF13B, GGCX, TNFSF14, IGSF9B, NYNRIN, ZNF74,
BCHE, USH1G, DVL3, DEFB103B, OTUD6A, SNUPN, NANOS1, SLC12A7, SLC16A2, TBX15, PRG4, GLTPD2, RC3H2, S1PR3, WDR6, KLF9, PUS7L, IFNLR1, ADGRL1, SH3BP1, LGR5, NSD3, RARB, YAP1, NBEA,
CTAG1A, ZMIZ2, SLC26A11, SPINK4, STK31, CLCN6, CLIC4, IGFL2, MMP20, CCM2L, ANP32A, BPIFA2, CENPB, RABIF, ARVCF, GCA, MNX1, NFE2L2, LMAN1, AFF3, EZR, CHMP1A, RTN4R, TUB, KYNU,
TAS2R13, IL23A, GMPPB, ANKRD27, HAGH, KRTAP19-2, SHBG, P2RY4, RBMS2, SGCE, KLHL10, TMEM106B, GIMAP6, ATM, CREBZF, GPR35, SIK1, LRFN2, TMEM210, SERPINA7, OSGEP, SYK, GNA11, EDN3, TYRP1,
FATE1, PROX1, PTPN21, TMEM163, H4C2, LVRN, ERAL1, SERPINA9, TSPAN32, DERL1, HNRNPA2B1, TRIM47, LHFPL5, ZNF250, ARL10, CASP6, TMEM64, TRHDE, PLCG1, COL13A1, GLT8D2, COG3, AAMDC, APTX, ZNF692,
CBX1, HGD, IL12B, PPP1R35, CCNY, RRAD, SREBF1, OCIAD2, FAM234B, PIAS3, AHSG, UTP14C, RAB28, FBXO24, BARX1, GDA, RHBDL1, PMAIP1, TMEM26, PNN, PTCH2, CD27, TMEM42, JAK2, RASL11A,
NAT14, UBE2Q1, ANKAR, CARD18, KNOP1, ARHGEF18, ITGAD, ALG8, HTRA4, DGKQ, B3GNT7, APH1B, EXOSC8, NAA50, GOLGA7B, PRSS38, FAM174C, ABCD3, MOCOS, CD9, HEYL, ACAA1, C19orf48P, MEAK7, CCDC159,
KRTAP1-4, AQP3, GSTO2, SESN2, POLE4, SIK3, MRC1, RANGAP1, MOCS1, SKA3, ANGEL1, ZDHHC3, PYCARD, GMDS, DSP, MIPEP, APOA1, SSRP1, SLC7A5, LAMTOR2, GEMIN2, MIR1-1HG, TGFBR1, FBXO41, SH3KBP1,
ZNF418, CCDC33, PRDM6, PPP5C, CEP152, TMEM174, YEATS2, BAIAP2, TLE5, RPL37A, GJB5, OTUD5, RIC1, ERCC1, TRMO, REN, KCNJ1, EXD2, YTHDF1, CREG2, CCDC59, EPHA10, GBP2, SPG7, DCLK3,
LINC02868, HCN2, SMAP2, PCDHA7, SPIN4, KISS1R, ALB, SLC9A4, BRD9, C1QTNF12, PEX10, EPHA8, TBC1D1, AP4B1, NDUFB10, EXT1, AMOTL1, RTP4, ARL6IP4, LMO1, TUFT1, ITPKB, TNFSF15, KBTBD2, B4GALNT3,
CSDE1, BSDC1, PABPC1, CCDC3, ODAD2, SLC41A3, QPCTL, SH3GLB2, GFOD2, XKR8, ARHGAP4, ACTA1, PDE1A, FFAR1, ZP1, GFAP, CBLL1, BAP1, ADAMTS19, TUT7, MAGI1, TFAP2E, TCF23, POLRMT, EXOC3L2,
CIMIP2B, PSMB3, NLN, SF3B1, ZNF775, NPHS2, FRY, FTMT, RASA1, HIPK1, SNAI1, ZNF471, SLC36A4, FOXD2, FBXL3, ALDH8A1, RUNX3, KCNC4, SERPINB2, HES2, CYRIA, TIA1, UBQLN3, KLF11, ACOT13,
MRPS11, ECH1, RAE1, CCDC87, SPAG7, RPP25, PDCL3, LRRC15, MYL6, IFRD2, PITX1, QPCT, CFAP20DC, CCDC191, SLC25A42, CHRAC1, ELAC1, CENPT, HACL1, CALR, LCK, CACNG1, DUSP8, STX5, FCGBP,
NUDT17, SLC26A10P, ADM5, NHLH1, DCTN6, GUCA2A, CIART, ANO9, C5orf52, HAUS8, LRP8, GJB1, HPS4, C19orf84, BGLAP, LGALS4, HECA, BCKDHB, PARD3, NHLRC3, KRTAP20-1, RTL1, CA4, WDR37, MAGI3,
RPRML, LPO, VSIG10L, ACTL10, HMGB2, TRAPPC12, RUNDC1, FGF1, CEP20, GCN1, B4GALT3, SPN, RPP38, ZBED2, KIDINS220, SV2A, ABCB9, HES1, CPSF3, LRP5L, STAG2, ZNF469, ST6GAL2, OLIG3, MAPK8IP1,
TTC33, TMEM132D, TOR1AIP1, ATAD3C, SLC8A1, HTR1B, HOXA11, FBXL22, GPR174, INVS, ADGRB1, COA5, DELE1, NXPH2, ARHGDIG, CHRM2, VXN, TRMT10C, ZCCHC12, IL1A, BATF2, TRIM56, CCR5, JUND, ZNF70,
BBS2, KCNH8, PRSS55, FBLN5, TPPP2, ZNF560, KCTD12, CADPS, MYLIP, TRAF6, SRY, GALNT15, BAK1, NXNL1, ZP4, CYB561D2, ATRN, SEC16B, PPP1R10, MFAP1, BICDL2, EIF4EBP3, NFX1, C5AR2, PLEKHM3,
ATP6V1A, BNIP3L, ZNG1A, ZNF853, MANBAL, ADGRB2, KATNB1, KCNU1, HSPA5, CLIP3, SBF2, ARL2, RTEL1, RIT2, EPHB4, USP49, GARS1, PIK3R2, CENPV, ZNF431, H2AC12, TMEM167B, RPS12, ZNF611, GTF2H5,
MAGEA9B, H2AX, GPR75-ASB3, LENEP, HMHB1, RPSA, FAM156B, RTL8B, KRTAP10-2, CD52, TOMM7, PPIA, AGAP6, IFNA10, TMSB10, PRAMEF4

Screen: Increased drug resistance in MOLM-13, Venetoclax 1.0 μmol/L
KO of the hit genes confers resistance to venetoclax
Cells: MOLM-13 (Acute Myeloid Leukemia Cell Line)
Setup: Drug Exposure, 14 Days, Venetoclax 1.0 μmol/L
Phenotype: response to chemicals
